Organism: Rattus norvegicus
Source: Enrichr library DrugMatrix
Set type: genes differentially expressed in rat or human cells and tissues after a compound
Resource: https://ntp.niehs.nih.gov/drugmatrix/

Up-regulated or higher (325):
Rraga, Calm2, Cstb, Clu, Hnrnpa1, Rpl29, Cltc, Ivns1abp, Dnpep, Nlgn2, Sh3bgrl3, Rps19, Tmed7, Nrep, Ssr2, Prph, Ccdc80, Gfpt2, Prr13, Klhl41, Pdp1, Ifit3, Sorbs2, Anxa5, Ccni,
Ap2m1, Txn1, Tagln2, Maged2, Plod2, S100a4, Tyrobp, Cd14, Sec11a, Hmga2, Loxl2, Pdlim1, Snx3, Timm23, Wsb2, Tubb5, Gdi2, Calm3, Sorbs1, Alpk3, Rbp1, Tmed10, Mgat3, Pabir1, Aif1,
Tspan3, Ldha, Fstl1, Cfl1, Spsb1, Ehd1, Eef1g, Stard7, Lgals3bp, Cnpy3, Pfdn1, Pdgfrl, Ap1s2, Dynll1, Ccl6, Fxyd2, Tmem100, Ppa1, Nedd4, Ubl3, Hspb8, Ccn2, Cdv3l1, Col6a3, Pdk4,
Tgm2, Pcolce, Stt3b, Csrp3, Cdkn1a, Mlip, Rcn3, Ywhah, Postn, Kdelr2, Hspb6, Glul, Tmed2, C17h6orf62-ps1, Cdc42, Fez2, Sdhd, Stat3, Cd63, Sfrp2, Rps11, Rarres2, Ca3, Mrps12, Alas2,
Mfap5, Bri3, Ptgis, Itgbl1, Cnp, Vdac3, Anxa1, Pdlim3, Oas1k, Atp5mc1, Mrpl17, Adam15, Tnfrsf12a, Sparc, Mfge8, Bok, Ciao2b, Nr0b2, Rpsa, Cavin3, Mybpc2, RT1-Da, Tsc22d1, Rps15, Ppif,
Serp1, Hspa8, Fth1, Osbpl9, Rps20, Fndc1, Samd9, Itgb1, Tomm22, Lmod2, Col14a1, Tagln, P4hb, Tubb4b, Rhog, Arf4, Slc25a3, Sdcbp, Lmcd1, Dstn, Cxcl10, Rhoc, Cycs, Fbln2, Ndrg4,
Banf1, Bzw1, Rpl10a, Fibin, Chmp5, Rbbp7, LOC120101643, Lum, Rnf10, Sulf2, Atp6ap2, Rpl10, Gpx8, Rack1, G3bp2, Tcp1, Igfbp6, Ube2f, Ndel1, Hspb7, Fcgrt, Gask1b, Pgam1, Gmfg, Rpl12,
Lilrb4, Bgn, Lyz2, Selenof, Emc10, Mif, Micos10, Gyg1, Ccn5, Ctsf, Gusb, Gpx3, Smpd1, Npm1, Sf3b2, Glod5, C2, Tmed9, Rps6, Ifngr1, Pdlim5, Pttg1ip, LOC100125365, Mgp, Rgs2,
Plat, Cd53, Wls, Cotl1, Myh9, Esd, Lgals1, Rtn4, Col4a1, Itpa, Tmem147, Rhot1, Tuba1b, Ldhal1, Use1, Atp6v0b, Lrp1, Lypla1, Col5a1, Skap2, Rhoa, C1qbp, Eif4e2, Eif4ebp1, Fkbp1a,
Unc93b1, Ciapin1, Glmp, Snx5, C1qa, Eln, Rpl39, Myadm, Rps3a, Capg, Ppfibp1, Tmem50a, Myl3, Bzw2, Gars1, Cryab, Hnrnpk, Fhl1, Pnp, Cib1, Mrfap1, Anp32e, RT1-DMb, Tpm4, Gda,
Emc3, Selenop, Cdkn2c, Ppp2ca, Cox5a, Flna, Tmem176a, Gabarap, Apoe, Dlat, Pmp22, Tceal9, Dennd5a, Acta1, Ltbp2, Rpl23, Plbd2, Plin3, Grn, Lypla2, Csrp1, Sh3bgr, Adora3, Col1a1, Col6a1,
Hmox1, Actn2, Hypk, Dcn, Spp1, Vamp5, Vim, Npc2, Gbe1, Rps8, Atp5mc3, Rnase4, Gpc1, Vmp1, Usp18, Inha, Lsp1, Ppp1cb, Ninj1, Rps10, Akr1a1, Atp1b1, RGD1561181, C1qb, Thbs4,
Ctss, Clec4a3, Htra1, C1qc, Ucp2, Wdr83os, Tpm2, Tnc, Lyve1, Phlda3, Get4, Enpp1, Ece1, Arid2, Bhlhe41, Lgals3, Loxl1, Gpnmb, Prelid1, Adss2, Slc16a1, Eef1b2, Dsp, Smim14, Rps5

Down-regulated or lower (274):
Acaa2, Acadl, Acadm, Acads, Acadvl, Acat1, Acot13, Acsl1, Acta2, Acy1, Adprhl1, Akr1b1, Alas1, Aldh6a1, Apln, Araf, Arhgap21, Asic3, Atp5f1a, Atp5f1c, Atp5f1d, Atp5mc2, Atp5pb, Atp5po, Bag3,
Bckdhb, Bckdk, Bmal1, Bola1, Bola3, Btbd1, Btg2, C20h6orf136, Casq2, Cav1, Cavin1, Cavin2, Ccdc141, Ccng1, Cd1d1, Cd36, Chchd3, Churc1, Cidea, Ckm, Clpp, Clpx, Clybl, Coa5, Cops9,
Coq10a, Cox17, Cox6a2, Cox7b, Cox8b, Cpt1b, Crat, Csde1, Dcxr, Decr1, Depp1, Dhrs7c, Dlc1, Dnajc15, Doc2g, Dock9, Dram2, Echs1, Efnb3, Efr3a, Egln1, Ehd2, Eif5, Eif5b-ps1, Etfb,
Fabp4, Fahd2a, Fam120a, Fbh1, Fhl2, Fitm1, Fmc1, Fos, Fundc1, G0s2, Gipc2, Gja1, Gpat4, Grpel1, Gsta2, Gypc, Habp4, Hadh, Hadhb, Hhatl, Hltf, Hopx, Hrc, Hspa5, Ibsp,
Idh3g, Ier2, Igfbp5, Immt, Isca1, Itga7, Itgb1bp2, Ivd, Kars1, Kcnt1, Kgd4, Kiaa1191, Klf4, Kmt2b, Lamb2, Lamtor2, Laptm4b, Ldb3, Ldhb, Ldhd, Lhfpl6, Lias, Lix1l, LOC690109, Ltbp4,
Luc7l2, Macrod1, Maf1, Mccc1, Mcee, Mdh1, Mdh2, Me3, Mfn2, Mims1, Mlycd, Mmp15, Mpc1, Mrpl16, Mrpl28, Mrpl42, Mrps16, Mrps23, Mrps24, Mrps35, Mrps9, Mtus1, Mybpc3, Ncln, Ndufa10l1,
Ndufaf8, Ndufb10, Ndufb11, Ndufb5, Ndufb8, Ndufs2, Ndufs7, Ndufv2, Nexn, Nfib, Nnt, Nptxr, Nsmce1, Obscn, Ola1, Pcbp1, Pccb, Pdcd6ip, Pde4dip, Pdk1, Penk, Phldb1, Phospho1, Pitpnb, Pkig,
Pklr, Pla2g5, Plcg1, Plpp3, Plpp7, Plxnd1, Pmpca, Pnrc1, Ppargc1a, Ppp1r14c, Ppp1r18, Ppp1r3c, Prdx2, Psmb3, Psmd6, Psme1, Pts, Puf60, Purb, Pxmp2, Qki, Rangrf, Rbm18, Rbpms, Retsat,
RGD1564906, Rnpep, Rpl6, Rrad, Rtn2, S100a1, S100a16, Samm50, Scn7a, Scp2, Sdhb, Selenbp1, Septin4, Serbp1, Sert1, Sesn1, Shank3, Shmt2, Slc25a4, Slc35f5, Slc38a2, Slc4a1ap, Sln, Smad5, Smtn,
Snn, Sod1, Sod2, Sox18, Sparcl1, Spink8, Spop, Sptbn1, Srsf5, St3gal6, Sub1, Suclg1, Tbca, Tcea3, Tcf4, Tfrc, Timm10, Timm21, Tle5, Tmcc2, Tmem126a, Tmem14c, Tmem38a, Tmem65, Tnfsf12,
Tnni3, Tnni3k, Tns1, Tpd52l1, Tpm1, Tpt1, Trap1, Trim35, Trim63, Tsen34, Tst, Txlnb, Txnip, Ube2b, Ube2g2, Uqcc2, Uqcrc2, Urod, Vdac2, Vegfa, Ybx1, Zeb1, Zfp36, Zfp36l1

Set: Isoprenaline-4.2 mg/kg in Saline-Rat-Heart-3d
